# 3hr furosemide

Organism: Rattus norvegicus
Source: Enrichr library TG GATES 2020
Set type: genes differentially expressed in rat or human cells and tissues after a compound
Resource: https://toxico.nibiohn.go.jp/english/

Genes (81):
Edem1, Fndc3b, Cyp7a1, Plekhb1, Thoc5, S100a9, S100a8, Flii, Wnk1, LOC102546992, Klf13, Grtp1, Mrpl52, Tsc22d3, Insig2, Rnd3, Ifi44l, Lox, Chodl, Foxa3, Myo7a, Ddit4, Clec2l, E2f2, Neu2,
Prps2, Pla2g2a, Rgl1, Fat4, Rapgef5, Rpp38, Zfp385b, INF2Q, Thbd, Slco3a1, Tlk1, Stambpl1, Usp2, Cd24, Cavin2, Ackr3, Mgam, Acer2, Paqr9, Mia3, Fgl2, Cpb1, Bzw2, Tfrc, Fhip2a,
Zfp608, Ccl24, Slc6a6, Ctdspl2, Mgll, Akap12, Osgin1, Bcl2l1, Tmem26, Chn2, Sema6a, Cyyr1, Herc1, Rgs2, Mecom, Evc, Fabp4, Gck, Klf2, Trib3, Pfkfb1, Nrarp, Nampt, B4galt6, Prtg,
Tcf7l2, Rhpn2, Inhbb, Cd163, Spink1, Lhfpl2
